# Geldanamycin

Organism: Homo sapiens
Source: Enrichr library LINCS L1000 Chem Pert Consensus Sigs
Set type: genes differentially expressed after treatment with a drug or compound
Resource: https://maayanlab.cloud/sigcom-lincs/#/Download

Up-regulated or higher (247):
ABCC4, ABHD4, ACSL3, ADGRG6, ADI1, AFF1, AGR2, AHSA1, AKAP9, AKR1C1, AKR1C2, ALCAM, ALDH1A1, ARID4B, ARL6IP1, ATG14, ATP2C1, ATP9A, AURKA, AUTS2, AVPI1, BAG3, BASP1, BAZ2B, BBX,
BPIFA1, BRD8, C1QA, C1QB, CACYBP, CALCOCO2, CALR, CANX, CAP2, CAPN6, CBLB, CCDC28A, CCNG1, CD14, CD163, CDK19, CDK7, CGA, CHORDC1, CITED2, CKS2, COBL, COBLL1, COL2A1, COL4A5,
COL4A6, COX7A2L, CREB3L2, CRELD2, CRYAB, CRYZ, CTH, CXCL13, DAB2, DAPK1, DDIT3, DDIT4, DDOST, DENND1B, DLK1, DNAJA1, DNAJB1, DNAJB2, DNAJB4, DNAJB6, DNAJB9, DNAJC3, ECHDC2, EFEMP1, EFHD1,
EIF2AK3, EIF4B, EPCAM, ERBB2, ERO1B, ERP29, ERP44, FAM114A1, FAXDC2, FBN2, FCGRT, FN1, FOXO4, FTH1, FXR1, FZD2, GABARAPL1, GABRP, GFPT1, GLUL, GNE, GOLGB1, GOLPH3L, GTF3C3, HBP1,
HDLBP, HERPUD1, HMGCS1, HMOX1, HOXB2, HSD17B11, HSP90AA1, HSP90AB1, HSP90B1, HSPA1A, HSPA2, HSPA4L, HSPA5, HSPA6, HSPA8, HSPB1, HSPB8, HSPD1, HSPE1, HSPH1, HYOU1, IFRD1, IRS2, JMJD6, JUP,
KDELR1, KIAA0232, KLHDC10, KLHL24, KRT18, KRT19, LITAF, LMAN2L, LRPPRC, MAGEH1, MAGT1, MAN2A1, MANF, MAOA, MB, MBOAT7, ME1, MED23, MICB, MORF4L2, MRPL18, MSMB, MTCH1, MYO6, NEU1,
NFAT5, NFE2L1, NOP53, NUCB1, NUCB2, NUDT9, NUPR1, NXF1, NXN, OBSL1, OLFML3, OSBPL2, OSBPL9, OSER1, P3H2, P4HA1, P4HA2, PCBD1, PDCD4, PDIA3, PDIA4, PDZD8, PHACTR2, PIAS1, PLD3,
PLOD1, PPP1R3C, PRRC1, PSAP, PSAT1, PTOV1, PTP4A1, PTPRN2, QPRT, RAPGEF2, RARRES1, RCN1, RGS2, RPN2, RYBP, S100P, SARAF, SAT1, SCPEP1, SEC24B, SEC31A, SEC63, SEL1L, SELENBP1, SERP1,
SERPINH1, SIK1, SLC11A2, SLC2A10, SLC2A3, SLC35D1, SLIT2, SNX3, SOD1, SPR, SRGN, SSR4, ST13, STAT6, STIP1, SULT1A1, SYF2, TARP, TBC1D15, TBC1D4, TBC1D8, TCP1, TENT5A, TIMP3, TM9SF2,
TMEM41B, TMEM97, TNNC1, TNNT1, TPD52L2, TRAM1, TSPAN13, TSPYL5, UBB, UBR2, UFC1, USP3, USP47, USP9X, USPL1, VAMP8, WASL, YPEL5, YTHDC1, ZBTB38, ZNF331, ZNF394

Down-regulated or lower (243):
ABCC3, ABCE1, ABHD11, ACADM, AK4, AKAP1, AKAP12, ALDH1A3, ALOX5, AMDHD2, ANK2, ANKRD10, APOLD1, AREG, ARHGEF40, ARL4A, ASF1B, ASPH, B4GALT6, BHLHE41, BOP1, BRCA1, CAD, CALML5, CARD10,
CCDC85B, CCL2, CCN1, CCND1, CCNE2, CD36, CDC45, CDC7, CDCA4, CENPU, CETN3, CHST2, CKLF, CRIP1, CRIP2, CSPG5, CXCL12, CXCL14, DCLK1, DCT, DCTPP1, DPH2, DSCC1, DSN1, DTL,
DUSP4, DUSP5, DUSP6, DUSP7, E2F5, EGR3, ELK3, ELOVL6, EMP1, ENAH, EPHA2, EPS8, EREG, EXOSC4, F12, F2RL1, FABP4, FABP5, FABP7, FAM216A, FEN1, FLG, FOSB, FOSL1, FOXG1,
FRZB, FTSJ1, G0S2, GALE, GAP43, GATM, GEM, GGCT, GINS1, GINS2, GPM6A, GREM1, GRIA2, GSTA4, HES1, HNRNPAB, HOPX, ID1, ID2, ID4, IER2, IER3, IKBKE, IL13RA2, INHBA,
ISG15, ITGA6, JAG1, JPT1, KLF4, KLF6, KRT1, KYNU, LCMT2, LGALS3, LIF, LMCD1, LRFN4, LSM7, MAB21L2, MARCKSL1, MCM3, MCM4, MCM6, MGLL, MGP, MMD, MRPL15, MRPL24, MRPL57,
MTCH2, MX2, MYC, NCAM1, NFE2L3, NFKBIA, NMU, NOP16, NRN1, NXT1, OAS3, OIP5, OXLD1, PAFAH1B3, PAK1IP1, PAQR4, PCNA, PDGFRA, PDSS1, PFKP, PHLDA1, PHLDA2, PLAT, PLAU, PLGRKT,
PLN, PMEPA1, PMS1, PNMA1, PNP, POLD4, POLE2, POLG2, POLR3G, POP5, PPARG, PPIF, PPP1R14B, PRIM1, PRKCA, PRR7, PRRX1, PRSS21, PRSS3, PTGER2, PTPN12, PTPRZ1, PUS7, PXMP2, REG1A,
RELB, RFC2, RFTN1, RMI1, RNASEH2A, RNF128, RPS6KA1, RRS1, RUVBL1, RXYLT1, S100A2, SATB2, SCGB2A2, SCO2, SERPINB2, SERPINB5, SERPINE1, SERPINE2, SFN, SLC25A11, SLC39A4, SLURP1, SMAD1, SNAI2, SOBP,
SOX9, SPAG4, SPINK5, SPRR1B, SPRY2, SPRY4, SRM, SRPX, STUB1, STX1A, TAGLN2, TCFL5, TFF1, TFF3, TFPI2, THBD, THBS1, TIMM8B, TIMP4, TIPARP, TIPIN, TKTL1, TM4SF1, TMEM126B, TMEM158,
TMEM223, TMOD1, TMX1, TNC, TNFRSF12A, TP53I3, TRIB2, TRIM9, TSEN2, TUBB2A, TUBB2B, TYRP1, UBE2E3, UBE2G2, UPP1, VCAN, VSNL1, WSB2
